Gene set: GSE142210 11 V 7 PANOBINOSTAT HUMAN
Species: Homo sapiens
Database: Enrichr library RummaGEO DrugPerturbations 2025
Study: GSE142210
Set type: genes differentially expressed after treatment with a drug or compound
Resource: https://rummageo.com/

Up-regulated or higher (1490):
NALF2, PTPN6, B4GALT6, PCDH1, MLF1, PDZD8, GRIK3, TCTN2, NEK11, FOXO3, MARCHF3, LRRC8B, EEIG1, ROBO1, DSPP, SLC35E3, BHLHE41, JAML, UNC13A, MPP7, GABBR2, PRKCG, MAN1A1, TPCN1, WWP1,
LYSMD4, CADM4, TMEM185B, TOX3, AMN1, DIP2B, ICA1, PCDHA12, RIMBP2, CHST11, GALNT12, ADNP2, RRAGC, TPD52L1, SYT2, HECA, TBC1D12, CPEB4, OGDHL, H2BC5, CCDC121, CPVL, F11R, ALDH3B2, TRIL,
BAHD1, CT45A1, FUOM, KLHL14, TPSD1, EID2, FKBP1B, ARHGEF26, IDS, TYW5, TAOK3, GAREM1, PITRM1, MCTP1, TCN2, SLFN13, ALKAL1, RSPO2, USP54, CARS1, RALGAPA2, SLURP2, DUSP12, HOXA1, CECR2,
KIAA1671, POLR1E, GRIK5, PHF3, PPFIBP2, MRTFB, STOX2, YBX2, FAM110C, GALC, PARP16, ZBTB10, GAB2, KHK, ATP1B2, MOGAT3, TMEM25, AIF1L, MOSPD1, DDAH1, REEP1, MAPK15, SYP, EFR3B, ELOA,
CGAS, DISP2, INSM1, MAL2, RETREG1, DGAT2, UCP1, FARP2, SPRED2, USH1C, GRB7, GRID2, ICAM1, CACNG7, CPNE4, TMEM179, LMLN, PALD1, TIMM50, SEMA4G, FRRS1L, PIP4K2C, TARS3, SLC30A2, PPM1E,
GLTP, CNNM4, ADGRL2, HAP1, GRB10, CACNA2D1, ZNF780A, HAND1, RMC1, LMCD1, S100A4, NKD1, TM7SF2, OPHN1, MYO5B, NCCRP1, TMEM41A, GALNT6, ADCYAP1R1, PHYHIPL, ANKRD1, CITED2, ZNF229, RGS9BP, CDON,
SEPTIN3, SOWAHC, RTN3, SELENOV, LIN28B, SLC6A17, GPRC5A, CPEB3, ANKRD33, SLC6A3, PKP2, SLC9A7, GNAZ, KRT18, PGAP1, ARMCX5-GPRASP2, MTHFR, MUC16, APBB1, DAGLB, B3GALNT2, PDGFB, OPRK1, FBL, HSPA12A,
MPZL3, CYSTM1, TRPV2, AGTPBP1, TTC39A, NGEF, SGTB, HID1, PRKAA2, NMRK2, SMAP2, MUCL3, CS, GUCY1B1, FOXJ1, SERPINB9, SREBF1, SLC35D4, PRG2, FAM81A, GALP, ERBB3, EFEMP1, PPM1L, VPS18,
TMT1B, ATP1A3, LRRC49, SASH1, TFDP2, ZDHHC11B, RAB6B, ANKRD6, PPM1H, CPLANE2, PPFIBP1, VSIR, RABGAP1L, GLCCI1, STXBP5, TLE3, CLCN5, OLFML2A, SLC19A3, SEMA4F, FLVCR2, WNT1, KCNA1, PLCE1, ULBP3,
SPDYE4, EID3, EIF4EBP2, LPCAT2, EOMES, SYBU, IL17RD, ULBP2, NSDHL, CASTOR2, MYEF2, PPIL6, MAPK13, PPP2R2C, INTS6L, SLC7A3, CGREF1, PCDHAC2, ADRB1, NPFFR2, THSD4, MAP7, GALNT3, RBP4, BMP6,
ZNF184, COCH, DICER1, PARG, GATA4, CFAP20DC, HAPLN3, NCOA3, KIF5C, PRDM13, KCNC3, ADAM11, MDFI, RXFP2, GALNT10, MAP4K1, CCDC172, SPAG9, SERPINB1, CACNG5, NID1, ZNF761, MYO5A, SBNO1, TMCC3,
SLC17A7, TTC7B, MMP16, SYCP2, OSBPL6, RASL12, SESN3, C19orf33, ASPNAT, SLC48A1, SEMA3F, CALCB, SUSD4, TMEM132E, JAM3, SFMBT2, MARS2, GRHL1, SPTLC2, TBXT, KRT71, OTOP3, KBTBD8, KIAA0040, TSPYL2,
MUC5B, GFI1, SCNN1B, AP1S3, GPR65, NFIA, RASGRP2, BARX2, CEP104, THBS3, SFRP5, VASH1, DNER, FAM120B, DOC2B, PDE2A, DHRS2, SBF2, ATP2A2, HOMER2, ZFP36, ECH1, SETD3, SLC45A1, SLCO4C1,
PCSK9, BRI3BP, EIF3K, SLC45A4, CHCHD7, STK26, ST8SIA4, LAMP3, PCDHAC1, MED29, PDE10A, MMP11, OR4D1, KLHL26, TOR1AIP2, SVIL, ZNF268, ZNF879, GPRASP1, PCDH10, GSTM4, ST3GAL5, ZNF518A, PLEKHG1, EPB41L5,
CLDN1, PKP4, POLR2D, ABAT, ENPP5, CD59, EPHA8, RHEBL1, SLC2A4, ERVMER34-1, SALL2, WDR17, BCL7A, PREX1, SPRY4, FAM135A, ZCCHC7, KLF11, AIFM1, FSIP1, ATP4A, SEMA4D, HAS3, LIPH, CRABP2,
RNFT2, AQR, CHRNA3, SLC6A20, PODXL, SH2D7, GNE, OVOL2, UNC5C, EFNB3, ACADSB, HABP4, NES, ZNF280A, DNM1, ZNF214, RAB4A, GOLGA7B, THEMIS2, PKIB, CDIN1, RAP1GAP2, VCL, COL15A1, DNAJC6,
CD72, DDX24, TXNL4A, NKAP, CEMIP2, DKK1, ZNF595, OCRL, FAM171B, TTYH2, FOXO4, OSBPL10, CRHBP, KLF14, CYTH3, KCNK5, CHRFAM7A, KLHDC9, MPPE1, PLA2G12A, PPP3CB, RNF157, DLST, KCNJ12, PLBD1,
PRKG2, PSMC4, CHRNB1, RHOQ, DGCR6L, SLC25A21, IL3RA, ZNF695, ARHGEF28, TBX18, ARHGEF3, BTBD9, HDAC1, STX7, PLEKHA7, SOX17, TMEM45B, FBXO10, RND1, CCL5, GLDC, ACSL6, MYPN, CABP7, ZNF641,
RSU1, WDCP, DPPA2, TMEM98, RNF10, PAF1, CD8A, NRXN2, CHEK2, ZNF185, VANGL2, TTLL7, BMP8B, SYTL3, NOMO3, MFGE8, TLCD1, ERO1B, C1QL3, KLHL4, PPP1R1B, UGT8, MUC3B, SAMD5, MTARC1,
BTRC, SMYD1, LAMP5, UNC93A, RAB3IP, ABCB9, TNFSF9, HPCAL4, TUFT1, C6orf89, NAB1, SLC16A10, FAM169A, DNAAF11, NRIP3, RAB3B, REPS1, APOOL, KCNV1, SOX21, CRYBG2, RINL, BEX2, FEZF1, PABIR3,
TUBB2B, DLL4, NDUFV3, MAOA, BTNL9, ENPP1, TSPAN13, RND2, TSPAN33, ROPN1L, ERRFI1, PIK3R3, GPHN, FAM117A, NYAP1, LZTS1, PCDHB16, CASZ1, RNF144A, ADRB2, RIMS3, MAP7D2, ASRGL1, DEPDC7, SHTN1,
THSD7B, SORL1, JAG1, ZDHHC9, TRIM6-TRIM34, KCNG3, OLFM3, RIPK2, MGAT4A, CHRM4, NIPSNAP1, AGO1, MINPP1, WIPF2, PLEKHA1, ALPG, SCN9A, FGFBP2, SNAP91, STAC2, WDR26, AFDN, CBL, TENT5C, PRXL2A,
IL18, PTGER3, INPP4A, PAIP2B, GPR157, KIF3B, TSPAN1, EPCAM, DTNB, VPS39, OR10AC1, ONECUT3, EPHB4, MTMR9, TP53INP2, FGD4, INSR, PGM2L1, RETNLB, PAQR5, HES2, KLLN, ADPRH, NXPH3, CNN1,
ZFYVE1, CCND2, MEIS2, CNKSR3, RASD1, CACNA1G, DDAH2, FICD, ABCG1, TMEM260, SEMA6C, TSPAN18, ZSWIM5, STX3, IRGM, GDE1, MMEL1, DGKE, HOXB9, ZBTB9, OTULINL, EMB, PLS1, ERG28, TDRD5,
NMRK1, PRAME, TTL, RBFA, NKAIN1, HSPA4L, PPARG, PXYLP1, NINJ2, MAP2K1, LOC102724023, ZNF324, PHKA1, XKR8, RAET1G, HPSE, MYORG, BAIAP2L1, ITGA2, CYP1A1, USP9X, RPS16, CYTH1, ALS2, CENPVL3,
C1orf115, RCOR1, FAM241A, KRT38, B3GALNT1, ADGRB3, MTSS1, ARHGEF5, SLC25A4, REM1, ATP7B, MAP3K9, MYT1, ATP2B4, SIRT2, MAPT, TPBGL, GGACT, PPP1R1A, GREM2, REPS2, RUNX1T1, CDPF1, CACHD1, SUN1,
EHD4, FBLN5, ARHGEF12, MICA, GFPT2, IFFO2, MID2, FHIP1B, KCNK3, DNAJB1, MANSC1, GBA2, NANOS1, LRRC43, SYT17, ELAPOR2, RFPL4A, GPC4, GNG4, ARHGAP44, PLCH1, ATP6V0A1, N4BP3, GLYAT, GOLM1,
RIMKLA, SWAP70, PRKCZ, BMS1, ANXA3, DDX43, PAGE4, KIRREL2, UBE2D4, ULK4, SLC24A1, TSPYL1, POU3F2, PITHD1, SMIM24, APBA1, GJB6, FAM241B, TMEM86A, SLC9A2, CTR9, ENDOD1, MAPK8, ATF7IP2, ATCAY,
CTSV, TGFA, XKRX, AKAP12, ABTB2, CHRNA2, CYFIP2, MCF2, PCDH20, HADHA, TRIM59, ATP9B, TSPYL5, MARCHF2, RNF128, STK31, PPME1, CEP15, SLC17A5, DIPK1C, HTR1D, PCDHB6, HYLS1, KCNK13, FZD4,
MS4A15, WIPF3, ENTREP2, PDPK1, SLC22A23, TMEM170B, ANKS6, TMEM145, IL10RA, ERMP1, FBXL15, ISL1, RGS7BP, FGD6, HOXA5, NLRP14, PPP1R16B, CNGA3, CNNM1, ABCB1, SLC12A6, F8A1, GAREM2, KIAA1958, ACVR1B,
TAGLN3, ITGA6, KIAA0319, RNF182, SLC10A4, SLC30A1, SNAI1, CARMIL1, SYT12, PDE3B, SYNM, STIMATE, COX7B2, EPB41L4B, IER3, UBE4A, CTSC, SKAP2, MALL, AGFG2, ZP3, CXCR4, SLC30A3, FRMPD1, ENAM,
MSRB3, HYKK, ATP6V1C2, RORA, TMEM92, MERTK, FUT4, MB, CHST2, CEP83, CA8, EML4, SUOX, CLMN, IL17RB, CYP2J2, SCAMP5, TPPP, PARD3, MSL3B, FYN, SMIM10L2B, KDM6A, RAPGEF5, HOXB4,
CNNM2, TDRKH, CUX2, PM20D1, CTNND2, RNF38, SGPP1, ANOS1, DNAI3, TEX9, FAM124A, PCDH9, EZR, SYTL1, NUAK1, DIRAS1, EFL1, PAX9, GM2A, GPR158, PPL, RRAGD, ETFBKMT, CDKL5, DIO3,
PIM2, PCDHA4, GDPGP1, AREL1, EPHA7, MFSD6, LONRF2, SMAP1, CDKN2C, ZNF607, NUP62CL, MLEC, WBP1L, CFAP91, FGFR2, KDM1B, ALDH4A1, PPM1G, SSTR1, WASF3, KCNB1, RASSF8, SLAIN1, FMNL2, ZC4H2,
SLC6A7, WDR87, ADIRF, GPR155, WNT8B, USP2, RLN2, NFE2L3, EML6, SOX9, GNPTAB, CXCL1, OGA, SECISBP2L, TBC1D1, ULK2, PAPLN, ZFAND4, CCNYL1, TFB1M, JPT1, PTPRH, NOP9, SH3BGRL2, MAPK4,
LACTB2, SLC27A2, SERPINE1, DACT2, ARMC3, RECK, RGMA, BAIAP3, PABIR2, DNM1L, FZD5, EFNA5, JADE3, PGCKA1, SMIM32, PIK3CB, NAP1L3, PARM1, SLK, SLC38A1, NCAN, TC2N, TMEM26, EID2B, ACVR1C,
ARSH, SLC12A2, PAX5, CCDC87, SCPEP1, ARMH4, GPR63, LMX1B, PPP1R1C, ZNF568, SHD, PABPC4, ENTPD3, PPP4R3C, AOX1, VAX1, P2RY1, FXYD6-FXYD2, FIGNL1, BIRC7, ANO5, SYT7, FAM174B, GRHL3, TMC4,
EGFL7, TNFRSF11A, SFRP1, TSTD1, ZNF365, STK4, UNC13B, FNBP1, MATCAP2, TDRD6, GRB2, STIM1, BANK1, SDR16C5, C8orf88, VPS8, LRRC1, GABRB1, EFNB2, ZKSCAN2, ZNF211, WNT2B, ATP6AP1, MYADM, WNT3A,
EXO5, TIGD3, DSG2, SLC6A15, SLC36A1, POLR2H, GMCL1, GDA, UCP2, LFNG, LTA4H, NRBF2, CCDC125, LGI3, KDELR2, SGPL1, RASGRF2, APLP2, BUB1B-PAK6, CCDC8, NCOA1, SLFN12L, PBXIP1, RGPD1, OCLN,
GHR, TFAP2B, CCDC126, GCH1, DISP3, PDK4, FAR2, SH3GL2, TRNP1, THEM4, GJB3, RTL5, MAP9, RNF103, TMTC2, MST1R, TAFA4, CYP1B1, PIK3AP1, TMEM63C, EPHB1, MC4R, ADGRG6, PRKCSH, ABCA3,
EBF3, FOXI3, CATSPERG, LPCAT3, CCDC160, CD80, HOXB13, ALOX5, TNFRSF21, NRARP, SLC5A7, LAMC2, RASGEF1A, ADIPOR2, CRIP3, MSX2, SORT1, SLC38A3, SH3PXD2B, NRCAM, CDCP1, SLITRK2, MAGEL2, LRRIQ1, B4GALNT2,
KDM5B, TFF3, LDLRAD3, SLC67A2, FLT1, CLDN11, CALCOCO1, KCNJ8, BLTP3A, DENND2C, RMND5A, ZNF518B, JAK1, GPR50, KHDRBS3, SENP2, H1-0, KRTAP2-3, NUP98, DNAJC1, NCEH1, ZDHHC19, ANKRD42, MAN1C1, MLLT3,
GGA2, GABRQ, SLC8B1, LIPG, CACUL1, PKP1, ATOSB, CHRNA5, TPD52, ARL4C, CBLN2, IGF1R, TCTN3, DYNLL2, RAB11FIP1, CRABP1, STN1, SLC52A3, PDLIM1, PLEKHB1, BGN, THNSL2, CNGA4, NPTN, PTGER4,
GRK5, INA, KIAA1328, NFATC2, ATG4A, COL8A2, EIF2AK1, CRIM1, FAM53C, BMP5, NHERF1, GH1, SLC4A8, STX11, MYO1B, MAML3, VAMP8, PLAG1, PRKAR2A, RAB40B, SLC60A1, ACD, RALGAPA1, SYPL2, CA4,
NMNAT2, FRMD5, SCGB2A1, CLCNKA, FAF1, BCORL1, NEU3, PID1, CCSER2, OTX2, LGMN, BCL2L11, CRHR1, WLS, VEPH1, EPHX2, CCDC85A, IRAK3, LRRTM3, TESMIN, ZBTB5, HTATSF1, LRRC20, SLC29A1, ZFYVE21,
RDH13, AMIGO1, TGOLN2, ATP8A1, PFKFB2, ASAP3, CGN, TFCP2L1, NFATC1, EPB41L2, RSPO1, DBNDD1, TEX2, RSPO4, TMEM131L, GALM, GPIHBP1, GATA2, OR2C1, CCDC92, WDPCP, PPIP5K1, COXFA4L3, LCK, CHORDC1,
ZNF540, ZNF780B, CPM, DYRK1B, SLC7A8, ABLIM2, PDZRN4, ARFGEF3, CASK, SNCA, QNG1, FOXE1, BBS5, UVSSA, B3GNT7, ABLIM1, CYP2R1, SORBS1, THSD1, TRIM36, TES, ADAP2, RAX, ACO1, FBXO47,
SYT4, ALDH1L2, GSTO2, OSBP2, KCNS2, KRT39, AAMDC, MYO5C, SLC17A9, ZNF860, NSG1, USP53, IFNL3, MAJIN, ZC2HC1C, MICB, CXADR, DOCK4, EFHD1, USP26, EEPD1, HOXC12, AFF2, AGMO, TSPAN9,
MARVELD2, ART5, LYNX1, MMD2, PADI2, NAP1L2, SLC41A2, HIF1AN, FAM76A, RHBDD1, CCDC191, TMEM127, LRBA, RELL1, SLC8A2, DRD1, TTBK2, TGM2, NPY1R, TSPAN15, ZNF75D, TBC1D30, GDI1, B3GAT1, EPHB3,
ZRANB1, RAB3D, WIF1, WDR19, METAP2, STXBP1, ATP1B1, ARHGAP26, CCSER1, ZNF134, CDYL2, GABRB2, MLNR, ASB2, RIIAD1, NTRK2, GALNT11, KIF3C, PGAP2, INSRR, PMEL, TTYH1, CCN2, STMN2, PARD6G,
MAP10, STRBP, SLC25A44, MYO1D, TACR3, GCA, SLC37A4, OTOP2, FBXO27, GPR137B, MORC4, CDKN2D, PLTP, ZNF664, PPFIA1, KIF20B, HLA-DQB2, UBE2E2, SPICE1, SPRING1, GOLT1A, DAAM1, NME5, CHMP4C, NR6A1,
SLC6A8, ERICH3, SKIDA1, CERS6, STARD8, RSPH4A, SPIRE1, SEMA6A, ZNF546, SEC23IP, POPDC1, CD83, ARHGEF6, SYT1, DHCR7, TCEAL5, VWA5A, PLD6, MYO7A, TNKS2, NAP1L5, LTBP1, INHBB, SEMA3E, HCN4,
ISG20, RGCC, UBASH3B, SPATA31H1, GLB1L2, ZNF525, ALDH1A3, SEMA3G, TENT5B, FNBP1L, NPAT, NANOS2, PTH2, AGPAT4, CLDN4, MICU1, BBS9, RHPN2, F2RL1, MARCHF8, CYP4F22, LRRC71, AKT2, TINCR, FLT3,
CRYZL2P-SEC16B, PON3, LMTK2, INPP5F, MXI1, ZDHHC14, JMY, ARHGAP29, SCG2, CCDC6, INPP5A, CHKA, ENTPD2, ARHGAP27, KCNH3, TPRG1L, AGMAT, MAOB, KIF1B, RNF212B, SUFU, EPOP, CHUK, SLC37A3, SERPINI1,
TTC28, SUPT5H, GPRIN2, EIF4G2, SLFN12, PRSS3, VGLL3, CLXN, NKRF, PRPH2, DHRS1, ASCC1, HEATR5A, PLCXD2, PLEKHG2, DMAP1, RBM11, TMEM200A, OVOL1, DNAAF4, MCMDC2, MAG, NCF4, STARD5, RHOU,
SPPL3, FAM120AOS, NCMAP, BCL11A, TMC7, RHPN1, ADGRV1, NR2E1, CKMT1A, SFTPA2, CLVS2, WASF1, FAM234B, MAPRE2, ZNF536, ZNF585B, TPSG1, CLCN4, PLCG2, NOPCHAP1, NT5E, HEYL, VCAN, RNF180, PPFIA2,
NOL4, ZDHHC23, COBL, RETSAT, SOX14, NOMO1, AGR2, TRIM15, PEG10, ZNF774, PLIN4, KDF1, NOMO2, DNAJA4, RPS6KA2, TACC2, RIMS4, TRPS1, C5orf63, FAAH2, COL4A5, CAPN5, PI4K2A, CD164L2, CAMK2G,
MYO6, ITPR1, PRR13, DUSP6, TTR, NCAPG, TMEM74, DNAJC14, LCOR, NEBL, TP53TG3F, AQP3, MPV17L, VTI1A, NPY2R, OXGR1, NPPC, SEMA5B, MYO3A, AACS, GGCX, OAZ2, ETV5, TMED8, WNT9A,
DGKK, FAM110B, ANGEL1, MAPRE3, SEPTIN6, SLC40A1, ACTL6B, MFSD6L, ZNF778, PRSS21, GDF11, NR5A1, WDR44, CES1, POLR3A, SLC2A13, KIDINS220, RAB39A, CXCL6, CALCOCO2, PCDH7, SULT4A1, ZCCHC12, FNDC1, CRY1,
CADM2, C7orf57, SCN8A, AKIRIN1, P4HA3, NACAD, SAMD4B, NUP210, SESN1, PLP1, PLA2G7, TMCC2, EPB41, CEP126, FAM220A

Down-regulated or lower (1514):
GCLM, LUM, MGST1, DDO, ARFGAP2, TRIM16, RIPK1, FRY, ZEB2, MTHFD1, CDH13, DDRGK1, TMEM258, CXorf38, RBBP9, XRCC1, CC2D2A, MCPH1, TLCD3A, B4GALT5, TOMM40L, MALT1, IL7, TRUB2, LMNB1,
SMARCD1, GORASP1, DDX17, CSTF1, CNOT1, SHISAL1, ETV2, AFAP1L1, FOXA1, UBE2C, SSRP1, CENPL, BLCAP, AXL, RAD51AP1, TUBGCP3, DHODH, YBX3, NUP160, TPM4, MPDU1, FUBP1, RCBTB2, CDK6, MYO19,
ANXA8L1, AP1S1, ZFP37, RPL19, TXNDC15, EIF2D, RPL17-C18orf32, CAV1, CCDC89, THOC6, BIRC2, FOXF2, POLR3D, PHLDB2, ALDH2, COPZ2, BEX2, PPM1M, COG3, SNX18, SLFN5, SAMD9, APCDD1, COA6, CHRAC1,
MEPCE, PPIB, DOCK7, PCIF1, TIA1, C1orf216, TTF2, FANCI, TRMU, DEK, NUP88, NCAPH2, GBE1, DCLK1, EPHA4, TOMM40, TAB1, SPARC, SYNDIG1, UBE2E3, USP5, P2RX7, CYP4V2, WNT5A, PSMB8,
SP100, PKM, KIRREL1, TUBA1C, ASPM, TUBB, ELP6, SIX1, RSL1D1, C1RL, COA3, CRMP1, F2RL2, GINS3, CERS2, NKIRAS2, TMEM140, FBXO32, GBP1, SUMO2, SNRPA, SMIM26, ZFP28, TRIM38, STEAP2,
XKR5, C1R, SCO1, WARS2, STK24, TMEM44, ZBED1, SNX5, LEF1, MCM3, MDFIC, CFH, UCHL1, MLKL, CDKN1B, SERF1A, ADI1, WDR4, IFI35, CDCA4, POLR1D, NSFL1C, P3H3, TGIF2, TRPC3,
CDC16, C2CD2, USP22, PHYKPL, PFKFB3, TRIM22, MASTL, LITAF, FBLN7, PSMC3, APOBEC3B, VAMP5, METTL4, RCC1L, LRRC8D, METTL1, PRMT1, COMMD7, HNRNPL, PTX3, TFAP2C, CDC25A, CARD16, TUBA1B, PTGR1,
DGLUCY, TMBIM1, CDC27, TOR1A, HNMT, SMARCB1, NCAPH, FASTK, OAS1, FHL2, SLC6A6, REXO5, ACSL5, ADAM12, SNRPB, CDCA5, BLVRB, ZCCHC3, NINJ1, CLIC1, GFRA1, GPR183, INTS10, ABCE1, RBCK1,
TRIM65, NFKB1, ANKRD44, FGF13, HDHD5, RPL27, RPL29, ZNF124, PPP1R14B, EMP1, VAPB, AHCYL1, HNRNPK, TAGLN2, L3MBTL2, TFDP1, PDE4B, HSD17B2, SNRPD3, MECOM, EVI2A, BUB1B, ARSJ, CPSF7, NEK6,
DIS3L, MLXIPL, IARS1, PRICKLE2, TSC22D1, C8orf58, HSCB, MMP2, LSM12, U2AF1, AGK, S100A13, FNDC3A, AIMP1, SLC47A2, FSAF1, DNAJA2, AIRIM, GABRB3, SNAI2, EVA1A, KRTCAP2, TRIP13, ACADVL, GMFG,
ANGPT1, NELFCD, NRG1, CARD6, CAPN2, ZNHIT3, BTN3A3, PSG4, BAX, CNTLN, ACTR8, LAMB4, SLC20A1, DAAM2, SEC13, ERGIC3, PTRH2, S1PR3, CIRSR, SLPI, TXNRD1, IFRD1, PDGFRB, CTSB, PCBD2,
MAGOHB, CD99, IQCJ-SCHIP1, TTI2, TSPAN7, IRF9, RIN2, TXNRD2, KIF23, FUS, CD2BP2, HEATR6, TMEM158, BCS1L, NR1H3, LRRN2, ZNF738, USP46, RCC1, KRIT1, TMEM243, EXOSC6, DPH1, CPNE1, CASP4,
PELI2, DHX35, SEC31A, GOSR2, DTWD1, ZRANB2, RAB27A, SYDE1, LSM1, PLAT, KPNA2, PIGU, TELO2, SLC39A7, SLC16A2, FADS2, RANGRF, NAXD, VPS52, GRWD1, OSMR, WDR1, MSANTD3, BORA, INKA2,
LPXN, PDGFD, VGLL4, GPSM3, SETD7, CFAP68, TCEANC2, CLCC1, PARVB, ALDH1A1, PRR5L, CCT3, PRRX1, THAP7, PDGFRL, FOXF1, ADM, NRF1, STAP2, E2F1, CIART, POLR3C, HAUS1, KANSL2, FUZ,
SRSF3, NFKBIA, HLA-DMA, APOBEC3C, ANKRD10, TIMP3, TMA7, ING3, TLR4, TACR1, DONSON, PAICS, SPON2, RCC2, BRD8, WNT5B, RBL2, WDR18, DDA1, KANK1, MRPS27, OXSM, TMEM14C, DTD1, ADAMTS1,
IGFBP3, ITFG1, RAB30, FNTA, SLC1A1, PHGDH, CCDC149, JOSD1, NR2C2AP, FZD2, MRPS18B, B3GNT9, FKBP9, SLC43A1, MSL3, SH3TC2, SCARA3, PTGFRN, DUS2, ANKS3, EIF2B5, EIF5AL1, PREX2, RRAD, TRIOBP,
NFE2L2, GTSE1, HIBADH, NME6, RAB7B, SRI, NUP50, SLC16A9, CDCA7, BCAT1, CYP27A1, AMTN, RASSF1, BABAM1, FBXL7, KIF20A, NRSN2, IFNGR2, SEMA6D, ZIK1, TMEM268, TENT5A, UBTF, IFRD2, EXT1,
RAD51D, SECTM1, BID, HECW1, PIH1D1, RWDD2B, PLPP5, PARP9, PSMC3IP, DHRS11, ZNF655, CLSTN2, CKS1B, CNRIP1, NSMAF, COLEC12, CAPZA1, DDB2, CUL4A, FBXO9, ARPC4-TTLL3, EXOSC9, CLMP, SMIM10L1, CUTA,
UROD, RPL23, PITX1, TCTA, ALYREF, ZIC1, GPX8, LIX1L, PHLDA1, PLPP2, STMN3, RGS3, GNG11, STARD13, AKAP6, SMURF2, ATF5, OSBPL1A, OSGIN1, PATZ1, KDELR1, AP5S1, ETFB, SESTD1, ZEB1,
POLR1H, SPAG7, DRAM2, ZBTB38, PET100, UQCC1, PTPRJ, TOX4, TACO1, DHX34, GBP2, WDR5, HMMR, TOP2A, CCDC12, PHF23, STEAP1, PSMB3, NUTF2, MUSK, MTFP1, BTN3A2, HIGD2A, PRNP, CIAO3,
TMEM167B, UNK, KRABD4, SHISA5, ZCCHC9, BAMBI, DEGS1, LYPD1, LTBR, KIAA0753, CALD1, RWDD3, ARRDC2, RPUSD4, ETS1, PACRGL, KLHL22, ATP10D, HUNK, TSR1, CARD8, DNAJC22, DCBLD2, COA7, ST7L,
HLA-B, IL12RB1, B4GALT3, ZMYND11, BOD1, ANTXR1, GFER, NIPSNAP3A, ALDH3A2, FAM13A, ACSF2, SLC2A3, ADAM9, CD33, OLFM1, TGFBI, RBPMS, AGPAT3, FBN2, N4BP2L2, MANBAL, IRF1, BMP4, KIFC1, RFLNB,
TWIST2, POLE3, NEIL3, STX10, ECSIT, RPL13A, RTL6, PLSCR4, RBM39, TRAF5, MRPL24, CDCA3, RBBP7, PYM1, CES2, KIT, SEC24D, CNN3, STING1, LRRC17, TFPI, MRPL32, MRPL33, ZNF470, SFXN1,
UQCC5, DELE1, HLA-DRB1, HLA-A, STAT5B, DUSP4, CBFB, DNAJC7, TYMS, ZNF671, NRP1, MACROH2A1, COX10, SRGN, LSM7, TUSC3, KARS1, FSTL1, SMOX, HEXA, PM20D1, OLR1, THG1L, ZNF471, MBNL3,
ANXA1, PPP2R2B, CALHM5, IL1B, CNPY4, POLA1, EIF2S2, PLPP4, TRIP6, LASP1, IPO5, AURKA, HLCS, SOCS3, C1S, CWC27, EEF1AKMT1, BST2, STAMBPL1, TMCO4, DNPEP, KXD1, SEC14L3, PALLD, MTBP,
PARP14, DMAC2, ATXN10, ELP3, SAA2, SLC25A38, SLC25A37, RBM48, SV2A, HMGXB4, P3H2, RCCD1, DNTTIP1, ARFGEF2, KEAP1, SEMA5A, MLLT11, GORAB, UBE2L3, PLEKHA2, TMEM43, ITM2C, TUSC1, RTP4, ZNF132,
ALDH16A1, EPSTI1, G0S2, IQCB1, PBDC1, PPP2R1A, RAB31, ZFP36L1, ASH2L, HYI, NYAP2, KRTAP1-5, NFYC, KRT81, TOR3A, ZFAND2A, IFI16, PCDHB14, SPOCK1, ADGRG2, DPYSL3, RAC2, GANAB, TMSB4X, MMP14,
DHFR, COMT, C20orf96, ZNF395, FAM120A, MATN2, BTG3, SRSF4, HLA-DRB5, TMED7-TICAM2, CDK15, SIPA1L2, WDR45, DMAC1, RRP36, TMEM106A, TK2, NRIP1, POGLUT3, LHFPL6, SLC2A10, VCAM1, PXMP2, BEX3, CCAR2,
EXTL3, ELF2, GGT7, ZZZ3, CPED1, PKNOX1, DERA, TLE4, SPART, LANCL2, TPD52L2, APOL3, UBQLN2, PARVA, CENPN, EXOSC8, GART, ARL16, CAPRIN1, GBP4, SLC25A15, NQO1, DUS3L, SLC7A11, MRPS11,
TEF, ZNF207, SYNGAP1, TXN2, CHRM2, ZNF689, HLA-C, TACC1, HOOK2, RPL34, GPR152, FBXO5, TRA2B, LYSMD2, SKA3, MAP3K20, KIF2C, DRAM1, MTUS1, BDNF, RAB13, NRP2, TRIM14, CYBRD1, PON2,
AK5, CHTOP, ALPK1, SORD, ANGPTL2, CTDSPL, SLC25A13, VPS72, OAS2, CTSL, CDC42EP3, RGS1, SMAD9, LOX, UBA7, SMG8, SMARCC1, CENPM, BCKDHA, AUP1, ARHGAP28, HMGB2, SAMD9L, ITFG2, ANKRD29,
SLCO2B1, ANP32B, LY96, GORASP2, IL27RA, LHFPL2, SF3B3, C8orf33, NREP, PLK1, ESD, STT3A, GET3, FAM32A, PRR3, HGSNAT, ALDH3B1, TNFRSF10B, SLC15A3, EIF4A1, RAB22A, SUPT20H, TXNIP, POPDC3, RFT1,
PYROXD2, TCAF1, FLII, NTN4, TIMM13, AREG, PTPRK, XBP1, MROH8, RAD54L, PLAU, RHOBTB1, NASP, TWIST1, SH3KBP1, ENSA, NPTX1, COPS7A, UNKL, PXK, LEPROT, FLT3LG, DDX5, MCM7, SLC12A8,
RRP7A, BTN3A1, PEA15, KCNE4, PALB2, ORAI3, BCAR3, NDUFA6, RBFOX2, RPL26, DSE, PSMD7, RUNX2, SERPINE2, PDCD7, PSG8, EFTUD2, URM1, MRPL37, TMEM138, TMEM164, TAX1BP3, CDPF1, RDH10, BARD1,
USP9Y, ASPH, TSKU, RMI2, TMEM116, PPP5C, IDH3B, MMP12, DHRS4, XYLT1, TRAM2, HRNR, PBLD, SOX11, APOL2, LETMD1, ASB5, CDCA8, NOL12, TTLL12, ITGA1, PSMC5, PCOLCE, CTSO, MARVELD1,
PRC1, TBC1D2, DPYD, DCP1B, MRPL46, PMM2, TRHDE, VPS50, PITX2, DDX28, GINS2, TOM1, BTBD6, AIM2, GPR176, PRMT2, GSDMD, SLC71A1, PCNA, TTC8, HFE, YWHAE, TGFB1I1, DPM3, APH1A,
UBE2G2, MID1IP1, DAB2, TMEM208, LAPTM5, EIF3D, PGM5, ITGBL1, PLSCR1, CNPY2, NAAA, IGFBP6, ZNF714, CAB39L, CDH11, COPA, MRPL45, CYP4F11, PARP12, HSPA9, DCTN6, ERAP1, RAD23A, HDGF, GPR39,
ID3, NT5C, NCS1, OPN3, NNT, LIMCH1, SPTLC3, SENP1, TUBGCP4, EMP2, RNASEL, EIF1AY, CDC23, BIN3, SLC20A2, GTF2IRD2B, PFDN1, TMEM132B, ZBTB1, EXO1, EDIL3, INTS9, TIGD2, DUSP3, THY1,
ARNT2, ACSF3, FOXM1, SIRT6, BCL11B, IGFBP4, TMX2, PDHX, GNL3, TMEM39A, KDM4A, ZFP91, SRSF6, STK32B, GPAT3, CEP41, CFDP1, SLC9D1, RFTN1, EIF2AK4, CKAP4, MTX1, CASD1, ALX4, PDLIM2,
MAK16, TRIM35, CKLF, GPNMB, MTAP, BCL2L13, KCMF1, CDH6, TMEM240, REEP4, TYW3, NR1D2, LRCOL1, TRMT6, FANCD2, UBAC2, BACE2, TOP1MT, HSD3B7, CRTAP, HERC6, NCSTN, PANK2, HERC3, EARS2,
PARP10, DOCK10, FTO, HDGFL3, RBMS3, XRN2, DIAPH3, RPRD1B, CYTH2, CXCL12, NOP53, ZNF197, DCAF7, TP53, HAUS8, NR2F1, ITGA8, TMEM80, SLC9A8, PLAAT4, NIP7, RPS27L, DUSP12, OLFML2B, CDC45,
NPRL2, UGDH, ERMAP, CHMP7, P2RX6, MED10, PSME3, KLF9, SPANXA1, FOXL2, XRCC6, RBM22, TEAD2, CARS2, PAPSS2, GSAP, PCID2, FEN1, CCNE2, CSTF3, GLB1, WDR3, PIR, NMT1, OBSL1,
MPPED2, RBMS1, CD44, IL15RA, CTPS1, COL8A1, LDB2, RXRB, PAK1IP1, SMAD4, NOL3, ZNF415, XPO7, TMEM130, NMNAT1, UFM1, IRF2, FAM20C, KCTD12, P3H1, USP13, CCNB1, DNAJA3, GYPC, SLIT2,
RNASE3, SEPTIN8, STRA6, BECN1, RNF145, ERCC3, NDUFAF5, RARB, DDX56, USP21, TTC17, EXOSC2, SLC25A24, RHOBTB3, SMIM3, MED4, B9D2, RPN2, ZC3HC1, AEN, PHF5A, GABRA2, LYPD6B, CWC22, DKK3,
ELL2, ITPA, AKR1B15, ALDH3A1, UXT, AKR1C3, TFPI2, NOB1, PLEKHO1, LRIG3, SLC1A3, TKT, COMMD5, DDX60L, HEATR3, NBR1, GPR161, MEPE, HMBS, TMUB2, CERK, LZTS2, DUSP10, FZD7, PPIF,
CDC25B, BRIX1, YWHAH, SLC37A2, GLDN, MSN, IL7R, CP, MRPS7, CNOT9, SGCE, GSTK1, EIF4ENIF1, TMEM52B, DRC9, RNF170, EPHA5, COPG2, SERPINB6, PISD, SERPINB8, C1QTNF6, ERLIN2, ST8SIA1, ZNF675,
TOE1, POC1A, SMG9, FIS1, ATP9A, BICC1, NDRG1, TXNDC5, IMMT, SEMA3A, SNU13, PRSS23, ING4, SRSF2, ATL1, WBP11, WDR74, KCTD15, NCBP3, MCM4, ELSPBP1, ZFY, SULT1A1, QTRT1, EPHX1,
GUCD1, HJURP, SLC25A6, RHBDD3, AURKB, TCF25, AKR1B1, ELAPOR1, MGME1, LAMA4, MRTO4, TPM1, ALG14, COQ9, COG8, PHF11, IKBKE, PLK4, MTA2, TMEM11, F3, PINX1, CUL1, IGFBP7, G6PC3,
PCDHB16, NUCKS1, FKBP4, HS6ST3, GGT5, TNPO1, PSMB6, PARP4, CDC20, CNTNAP3, PUM3, PRDX2, RBMX, PMF1-BGLAP, RIOX2, CLN3, DCTD, TRPC4AP, CPT1C, OGFOD1, GNG2, CDK4, CMTM3, ARSL, SNAPC5,
HNRNPH1, LGALS1, CD163L1, FOXP1, PGLS, PAMR1, SLC35H1, HLA-DRA, ARPC1B, PSME3IP1, ARSD, MESD, WDR83OS, ST3GAL1, NONO, TMED1, TMPRSS4, CPEB2, GLP2R, AKR1C1, FBXO7, RBX1, LSM8, ACKR3, RFX5,
ANXA6, CSDE1, DTX3L, MRPS21, SMARCE1, CD1D, CYB561A3, CCDC71L, UBXN8, MOB3C, RANBP1, PSMB9, FAM216A, PITPNB, KIF4A, TRPM2, NDUFS2, TNFRSF11B, ABHD5, HLA-DPA1, PIP4K2B, GLT8D1, FDFT1, IMP4, ZNF502,
PCBP3, EMP3, ECPAS, FBLIM1, NEDD4, GSDME, PSMB10, HNRNPAB, TCF7L2, IFIT3, SQSTM1, ERAP2, NUP85, MSRB2, PRPF38A, NAGLU, APEX1, PTBP2, CD58, SLC43A3, TOMM34, DHX15, KRCC1, HNRNPUL1, SIRPA,
EYA4, HSPH1, IFT25, EFEMP2, PTPN9, MLH1, MEAK7, GDNF, NUDT15, TMEM101, DDR2, UST, DDX39B, CLEC1B, ZNF521, MCM3AP, NCAPD2, MYD88, P4HA2, EYA1, POLDIP3, SEC14L2, PDS5B, OVCA2, CCN4,
GSR, SPSB2, CROT, VDAC1, PTPRG, DDX3Y, LAYN, VPS25, SRD5A1, FDPS, SERPINH1, PES1, PSRC1, YBEY, AIFM2, FKBP7, LDOC1, MED28, CA12, ARHGAP22, PHETA2, RCN1, KCNMA1, MASP1, LPAR1,
SEMA4C, SMIM19, SCN3A, GTPBP6, ARFRP1, PHTF1, KIF22, INPP4B, PTN, ABCC4, SLC14A1, TXNDC11, ACLY, MSL1, TOMM7, SNRPA1, ATOH8, SLC38A1, PPP2CB, ARHGAP42, ZNF549, FAM111A, CDKN2B, RPAP2, FECH,
PFKL, C15orf40, TMTC1, NRN1, FAM107B, GATAD1, PLK2, PUF60, PLAA, RFXANK, NCOA5, SRXN1, ORC6, TAPBPL, RNF150, RFC3, FLOT1, ATP5MF, MRPL9, RRP1B, MARCKS, LRRC41, NUBP2, MIURF, SRSF7,
PLEKHA4, EEF1AKMT3, CDKAL1, RFWD3, TSEN2, ELOVL6, UTP4, MCM5, PPIH, MSRA, TALDO1, DDX47, CRCP, EZH2, ZNF512, MRPL54, SENP3, AK3, DBF4, IRX1, HLA-DRB3, SELENOH, NIBAN1, ECM1, CXXC5,
KYNU, RBM23, DPH5, BDH2, PNKD, PLAUR, PIGW, EWSR1, TRAIP, PCDH18, SLC35D1, MAPKAP1, HINT1, SEPHS1, ANKIB1, AARS1, PSMA1, DDX20, HNRNPR, TBXAS1, JADE2, PEF1, DCAKD, URGCP, TRIM4,
APOBEC3G, PDE5A, TNFRSF1A, AOPEP, HMGN2, ZNF830, DISC1, ARMC9, TNKS, PHF19, HOXD13, NR1H2, APOL6, UHRF2, AK8, MAFB, CCL26, ATP1A4, COG4, SPIDR, PIEZO2, MCFD2, GTF2I, APOBEC3D, CDC42SE1,
ZBTB2, CPQ, ELAC2, GLIPR1, ELOF1, UBE2L6, COMMD4, SLC2A1, LTK, PSMB2, NSUN4, CMTR2, TNFRSF14, TNFRSF12A, CADM1, DDX60, KCTD10, TOMM22, CZIB, EPC1, SLC3A2, GABARAPL1, FBN1, CTSS, RTL3,
GGNBP2, SH2D4A, ZFX, ITGA4, LARS2, RGS20, ATF4, FTL, SRPX, BRF2, GAS6, FAM219B, CPZ, FRMD6
